GATA4 OE MOUSE GSE66016 CREEDSID GENE 2651
Mus musculus, Enrichr library TF Perturbations Followed by Expression

Study: GSE66016
Set type: genes differentially expressed after knockdown, knockout, mutation or overexpression of the named gene
Resource: http://www.ncbi.nlm.nih.gov/geo/

Up-regulated or higher (265):
Prr13 Chrng Slc2a1 Vdac1 Mrpl24 Coro1c Myh8 Use1 Ube2e2 Mrps6 Arpc2 mt-Atp6 Surf4 H2ac13 H2bc11 Sem1 Crlf1 S100a4 Hsd17b4 Ubl3 Inppl1 Sox9 Sct Rpl3 Aamp
Gstm2 Eif3i Trim8 Pfn2 Chrna1 Ppp1r14b S100a6 H2ac20 Hsd17b10 Tagln2 Atp5mc2 Adss1 Ifitm3 Hspb1 Actc1 Bloc1s1 Trim54 Arl1 Lgals1 Slc35b2 Ckb Fbxo6 Adamts4 Rps21 Rpl22
Tuba1a Ivns1abp Ywhaz Ap1b1 S100a10 Hsp90ab1 Ets2 Emp3 Fkbp1a Enc1 Atp5pd Acot1 Lrp10 Prkg2 Col18a1 Hint1 Gal Tubb6 Ech1 Aif1l Polr2g Gpc1 Laptm5 Cdc42ep3 Edf1
Cetn3 Cd164 Igfbp5 Nop10 Ifitm1 Ywhag Tspo Mif Anapc13 Rps10 Pfdn5 Phpt1 Lrrn1 Rpl26 Bgn Odc1 Guk1 Atp5f1d Tcap Mb Gch1 Tpm2 Gamt Scand1 H3f3b
Uqcc2 Atf4 Ndfip1 Cd81 Ifitm2 Cox14 H19 Tnnt3 Aqp5 Taldo1 Actb Ppib Eif3f Grhpr Egr1 Mrpl23 Txnip Antkmt H2ac7 Rgs4 Bok Asb2 Ccnd1 Rpl7a Rpl28
Atp1a1 Ywhaq Higd2a Rpl36a MT-CYB Rpl27a Adprh Pgk1 Tmem256 Rpl24 Zwint Slc35b1 Pigq Rps26 Degs1 Plekha2 Parm1 Rpl18a Tm2d2 Atp2a1 Cd63 P4hb Eif4ebp1 Tbcel Fmo1
Wfdc2 Nrep Rps16 Rpl12 Cers2 Cops9 Casq2 Zcrb1 Sytl2 Timp1 Igfbp3 Lbh Mest Mrpl36 Mien1 Aldoa H2bc4 Scin Tpi1 Maged2 Mtch1 Rgs5 Rpl32 Myl4 Csde1
Ndufv3 Fth1 Saraf Xbp1 Pdpn Vcp Rhob Smarcd3 Pcbp4 Chrnb1 Cavin4 Oat Polr2k Myod1 Clic1 Tceal5 Prkar1a Plpp3 Calm3 Egln3 Neat1 Eno1 Srpx2 Idh1 Lgmn
Pabpc1 Lgals3 Clec2d Pfn1 Rpl39 Tmed10 Ndufa13 C12ORF57 Psenen Vcl Pgam2 Cox7a2l Tmem147 Pacs2 Tnni2 Gapdh Tram1 Dag1 Sdc2 Sptssa Rps3 Pfkl H2bc15 Ndufa6 mt-Co2
Pgm2 Srp14 Vim Sec61g Des Hes6 H2ac12 Pygo2 Rpl18 Vps28 Cd82 Klhl21 Eef1b2 Rassf3 Gstm5 Spp1 Akirin1 Eif1 Septin2 Cenpb Rps14 Uba52 Mrpl52 Hacd3 Fam162a
Anxa2 Tmem176b Angptl4 Eef1g Pnpla2 Rpl34 Ugcg Sod2 H2ac15 Ldha Ankrd1 Maged1 Serpinf1 Tnni1 Coa3

Down-regulated or lower (291):
Fubp3, Gpx1, B2m, Rps29, Elovl5, Nup43, Mfge8, Ccdc86, Polr2l, Nptn, Cox6b1, Sf3b2, Ubl5, Tnfaip1, Sypl1, Srsf5, Polr2j, Ccar1, Ndufs7, Atp5f1b, Ndufa2, Emp1, Grina, Rab31, Rpl35,
Ccn2, Lsm3, Atp1b3, Coxfa4, Eif4a3, Txnl4a, Ctps1, Cavin2, Ndufa10, Ndufb8, Klhl41, Prdx4, Uqcrc2, Ccng1, Npm1, Atp5mc3, Niban2, Cops6, Rpl27, Btf3, Pdlim3, Vdac3, Map2k3, Cotl1, Erp29,
Ppp2cb, Rps7, Serinc1, Nme4, Thyn1, Jpt1, Cox6a2, Rps4x, Snrpd3, Puf60, Psmb4, Josd1, Ldb1, Hspa9, Tnnc2, Gja1, Larp4b, Hypk, Trim72, Rpl10a, Fblim1, Nudt5, Ppia, Med6, Gars1,
Slc6a6, Fastkd5, Ndufb6, Alad, Utp11, Luc7l3, Alyref, Srsf1, Stbd1, Atp5if1, Psmc2, Psmb7, Psmd13, Atp5f1c, Timm17a, Pard6g, Prelid3b, Psap, Brms1, Clta, Ppp1r18, Sumo1, Hyal2, Slirp, Grn,
Arpc5, Snrpd1, Hnrnpc, Tax1bp1, Mylpf, Pfdn2, Litaf, Hoxc9, Phf5a, Fnbp1l, Pitx2, H2az1, Lypla2, Sec13, Rps2, Hat1, Srsf2, Pigx, Brix1, Hnrnpab, Rps24, Rpl9, Acta1, Wsb1, Rps19,
Hmgn1, Anxa1, Cst3, Rplp2, Agrn, Atp6v1e1, Ranbp1, Tnfrsf12a, S100a11, Atp6ap2, Midn, Tra2a, Siva1, Rabggtb, Iscu, Eif3l, Cbfb, Chac1, Zfand2a, Cdv3, H1f2, Mrpl30, Tmem41a, Psmb1, Plrg1,
mt-Nd4, Uqcr11, Ppa1, Herpud1, Lsm8, Ccl5, Adipor1, Ggnbp2, Tceal9, Rps11, Pgp, Eif3d, Uqcr10, U2surp, Get3, Anxa3, Tnnc1, Rsad2, Mrpl22, Cox19, Gpx8, Sqstm1, Ostm1, Cpe, Pcbp1,
Adnp, Lamp1, Atxn2, Ilf2, Chchd1, Hoxc6, Ppp4c, Cd9, Tmem126a, Mcm5, C1qbp, Clic4, Atp5mg, Smn1, Rab2a, Pkia, Ndufa12, Rps12, Parl, Rplp1, Arl6ip1, Rpl38, Strap, Psmd1, Ephx1,
Pabpn1, Prps1, Rps27a, Tubb4b, Cox5a, Cox6c, Park7, Mrpl12, Slc39a6, Mrpl40, Hmgn3, Npm3, Psmb3, Cops2, Aurka, Psme4, Morf4l2, Zranb2, Cited2, Cox10, Eef1a1, Bet1l, H3f3a, Hibadh, Mat2a,
Sap30, Ndufa9, Bola2, Tmem234, Rnf44, Psma2, Hspb8, Rpa1, Mfsd1, Fen1, Acly, Bag1, Eif2a, Klhdc2, Cnih4, Fars2, Trub2, Etf1, Gabarap, Psmb2, Rps9, Psma4, Etfrf1, Jtb, Tceal8,
Rpl36al, Rars1, Cenpt, Pno1, Pdha1, Rasa1, Utp4, Cyc1, Psmc3, Rps27l, Brd3, Rpl41, Ppid, Farsb, Rpl37, Ppic, Cdc20, Selenos, Snrpd2, Tmsb10, Cct6a, Atp6ap1, Zyx, Mrpl46, Tmem184b,
Hmgn2, Gtf2h1, Rps6, Gpnmb, Igf2, Atp5mf, Cox4i1, Tuba1b, Mdm2, Mapre1, Nmt1, F2r, Cct4, Uqcrh, Slc25a5, Cstb
